Organism: Homo sapiens
Source: KnockTF
Method: differential expression after knockdown or knockout of a transcription factor or cofactor; direction is not given

Most changed genes, in the source's order (500):
GPR15LG, KRT33B, LCE2B, GPAT3, SPRR2G, MMP1, HMOX1, LCE3D, MMP10, AZGP1, KRT1, ADGRG7, RNASE7, DAPL1, KRT77, DNER, CCNB1, LCN2, G0S2, KLK6, DLGAP5, ANLN, HMMR, IL13RA2, CDSN,
CEP55, APCDD1, KIF20A, KCTD4, IGFBP3, TTK, IGFL1, CNFN, CRCT1, CLDN17, OLAH, CDC20, LYPD5, CXCL14, CHAC1, PITX1, LY6D, SPRR2B, LY96, LCE1B, RRM2, NCAPG, S100P, FABP7, KIF11,
CA9, CDK1, WFDC12, SPRR2C, KRT80, BAMBI, CTH, RPTN, NEK2, CDKN3, TMEM200A, BBOX1, CCNA2, KRT33A, SPNS2, PRC1, AKR1B10, KRT23, OLFML2A, CYP4B1, DSC1, ZWINT, RAD51AP1, NUSAP1, UBE2C,
CRNN, PCSK5, SHCBP1, GLRX, TOP2A, BUB1B, CRIP1, DEPDC1, CAPN14, NUF2, KIF4A, SPARC, DHRS9, E2F8, PGCKA1, SGCG, SPRR3, CEACAM6, COL5A2, SPINK7, RNF39, KIF14, SCG5, SACK1C, ZBTB16,
CST6, CLCA4, XKRX, CDHR1, GPR160, SGO2, LMNB1, PSG2, PLAC1, TPX2, YPEL4, FKBP5, ASTN1, IL1B, SOX9, ALOX15B, EGLN3, MND1, MAD2L1, PRB4, NLRP10, CENPE, ZNF883, EPS8L1, OIP5,
KRT75, CLGN, CDKN1C, UPP1, BIRC5, ARRDC3, MUCL1, CCNA1, YOD1, COXFA4L2, SERPINB4, DPP4, ESYT3, RACGAP1, VSIG10, ATP12A, CEL, ID3, PLLP, SLC7A11, IMPA2, CENPK, SERPINA3, CYBRD1, LGALS1,
VSIR, CLEC2B, OCLN, IL1R2, TMPRSS11B, HSPA13, SLC5A1, FOXD1, PRB1, LRIG3, PLAUR, FLG, SLC6A14, SH3BGR, DCN, CDCA3, IFRD1, MT1X, IER3, NPNT, NDC80, GBP3, ECM1, PPP1R15A, UPK1A,
CDH16, KIF18B, AIF1L, S100A4, PPBP, SEPTIN3, ELF3, SLAMF9, TCHH, RNASE4, ZBED2, SCN4B, SPINK1, NCAPG2, GINS1, KRT10, FBXO5, TAC1, STC2, LOX, SVIP, SACK1D, IRX3, MAMDC2, PLS1,
VSNL1, COXFA4L3, CASP14, ARRDC4, EPS8, PSRC1, SULF2, PRDM1, CLDN7, GMNN, ELL3, C15orf62, ACP5, DSG4, PHLDA1, NMU, CRB3, PLA2G4A, FOSL1, MXRA5, STEAP4, CTNNAL1, ECHDC3, ACADSB, ZNF658,
SYNC, FGFR3, OASL, LBH, PTTG3P, IGFBP2, ISG20, ANXA3, TMEM14A, FOXM1, ATP6V1C2, CDC42EP3, GBP6, TMPRSS11E, GCH1, ANKRD35, SH3BGRL2, KIF20B, CENPH, AURKA, SLC2A1, POLE2, GLUD1, CARD18, SH3KBP1,
PTTG1, EIF4EBP1, THBD, PPP1R16A, TRIP13, SESN2, FAM171A1, FGFBP1, DEPDC7, CPE, CDT1, CUZD1, CTSK, CHIC2, CITED2, CKS2, CGN, CA12, ROBO3, KIF18A, CFD, SYBU, NR3C2, SLC16A7, DEGS1,
SLC67A1, SHTN1, PTPRZ1, PHACTR3, RAB11FIP1, FLG2, KRT8, GDA, SCNN1B, TRIB3, CENPW, RIPK2, TSLP, AMIGO2, KIF2C, TJP1, BICC1, MGLL, MYL9, RHOF, TGFBR3, HSD17B11, TGFA, NANOS1, LSM5,
CDCA8, ALDH7A1, ITM2A, PPIF, IVL, ARHGEF3, TTC9, SMOC1, GPI, HSD17B2, KCNK7, FCHSD1, LRRCC1, CKAP2L, TM6SF1, EMP3, UGDH, ZNF436, AQP3, CLIP4, FUT3, TIPE1, CDC7, SLC25A23, MT1E,
EBPL, TNFAIP3, PSPH, ANXA4, EPHB6, KRT31, AMN1, SLIT2, GSTA4, MCEE, DEPDC1B, DEGS2, KLK10, CSGALNACT1, TNFRSF11A, NINJ2, HCFC1R1, IDH2, HJURP, RUNDC3B, PCLAF, PIR, WEE1, DSCAM, KCTD3,
DTL, MT1F, CNTN1, GGH, TMEM45B, MAFF, PYCARD, C6orf132, ELOVL4, TRIM59, IFNK, PIM1, LOC154761, MAP1LC3B, MUC1, PMEPA1, GJA1, VAV3, EPHX2, DSG1, PSG7, PTER, GFPT1, SCGB2A1, ABL2,
ORMDL2, PYGL, COL7A1, TSPAN4, PALMD, SPAG5, RAC3, SDR9C7, TNFSF10, BMAL2, CALB2, CHRNA9, MT1H, SNRPA, TRIM16, FLRT3, ANXA9, CYB5R2, AHR, TFCP2L1, SPC25, FAM107B, ZDHHC23, EIF5A2, ETFB,
HSD11B2, TIGD2, DCUN1D3, HK1, TBCK, GPNMB, PRPS1, CYB5A, TLCD3A, ADAMTS3, MEIS3P1, CEACAM1, PRSS27, RFTN1, MAP3K9, PRTFDC1, NMI, MYO6, TLR3, NALF2, CBR1, LRRC20, CALML5, TCP11L2, SUCLG2,
PAIP2B, FAT2, TK1, ALDH9A1, ARMCX1, TSPAN1, LPAR6, LYPD6B, IFI44L, SMARCD2, STIL, CDCA5, IL33R, CCDC8, ACSS2, WASL, SDR16C5, SLC20A2, SKA1, QPCT, ENO2, KRT81, ASPM, FZD10, CPT1A,
LORICRIN, SGMS1, IRX4, IL33, PANK1, EDN2, AUH, MME, UGCG, TIMP2, FOLR3, MSLN, TDRD9, GBA1LP, PRR9, ZNF367, ATL1, LYRM1, CDC6, SMC2, TBC1D8B, KIF26A, ID4, ASNS, ADAP2,
ERMAP, HTRA1, TMEM80, C1orf116, SNX7, NFKBIZ, COL4A6, NCAPD2, DHCR24, ATP1A1, RASGRP1, SERPINE1, MKI67, KRT37, PCK2, RASSF9, H2BC21, PANK3, ADK, ALDH2, EREG, KIF23, HES4, EID3, TCEA3

Perturbed factor: Klf4 (DataSet_03_147)
